# Modifier Mta1 Mitotic Synchronized GSE123958 1

Organism: Mus musculus
Source: Enrichr library RNAseq Automatic GEO Signatures Mouse
Set type: genes differentially expressed between conditions of a GEO RNA-seq study

Up-regulated or higher (250):
Abcc2, Abcc3, Abcg2, Acsf2, Adamts7, AI846148, Akp-ps1, Aldh2, Anapc15, Anxa6, Arhgdia, Arl4c, Arl8a, Arrb2, Atn1, Atxn2l, BC029722, Bdh2, Bmp7, C2cd4c, Cadm4, Camk2d, Capn6, Casc3, Cdc42bpg,
Cdk6, Cep250, Chd3, Clip2, Cnpy3, Col3a1, Cope, Coro1a, Crabp2, Ctnnbip1, Ctsh, Cul7, Dag1, Dctn1, Ddah2, Dennd5b, Des, Dmwd, Dnajc6, Dnm3, Dpp4, Dpysl5, Ech1, Eef1g, Ehmt2,
Elmo3, Ephb4, Epn1, Epn3, Fer1l4, Fkbp7, Fkbp8, Flot2, Fn1, Fnbp1l, Foxg1, Frmd4b, Fut8, Gaa, Ganab, Gata2, Gm11223, Gm14314, Gm15039, Gm15455, Gm15896, Gm29609, Gm29610, Gm29739, Gm38040,
Gm6473, Gm7416, Gm9728, Gnai2, Gpc2, Gpc4, Grcc10, Grin1, Grip2, Gripap1, Gsn, Gsta2, Gstm2, H1f10, H2-K1, H2-M3, H2-M5, Hars2, Heph, Hid1, Hivep3, Hmcn1, Hmgn2-ps, Hspa1a, Hyal2,
Id1, Igf2, Igf2bp3, Igfbp2, Igsf9, Iqgap2, Itgb5, Itm2c, Jag1, Klhdc8b, Knop1, Krt13, Krt19, Krt42, L3mbtl3, Ldb2, Lfng, Lhpp, Limd2, Ltbp4, Macrod1, Macroh2a2, Mad1l1, Man1a, Map1b,
Mapk3, Marcks, Marcksl1, Mbd6, Mboat7, Meltf, Mettl25b, Mex3a, Mfap2, Mical1, Mmp11, Morc4, Mrc2, Msx2, Psap, Myl6b, Nacc1, Nectin1, Nfkbia, Nkd1, Nrep, Nucks1, Olfml2b, Id3, Pacsin3,
Papss1, Pbx1, Pcdh1, Pcgf2, Pdgfc, Pdia4, Pdlim7, Phldb1, Pik3c2b, Pik3r2, Pkn1, Pld3, Plekhb1, Plekhg6, Plekho1, Plod1, Plod3, Pmepa1, Pold1, Ppia, Ppp1r13l, Ppp1r18, Prmt8, Prom2, Prr12,
Ptk7, Ptms, Ptpa, Ptpn6, Rad9a, Rcan2, Rgl3, Rgs4, Rgs5, Rnf20, Rnf220, Rnf43, Rnps1-ps, Rpl10l, Rpl29-ps1, Rplp0, Cabp1, Sars2, Scg2, Sdsl, Selenoh, Sema3c, Sestd1, Sf3b4, Sp5,
Sh2b1, Sh3glb2, Shfl, Slc29a4, Smarca4, Smarcc2, Smarcd1, Smarcd3, Smarce1, Smo, Snrnp70, Sorbs3, Sox12, Sox4, Sox9, Sparc, Srrt, Ssh3, Stc1, Sulf2, Sytl2, Tagln, Tagln2, Tbc1d9, Tbx3,
Tcf12, Tgfb1, Thra, Tmem94, Tnfrsf21, Tnik, Tnnt1, Tpm3, Tppp3, Tsc22d1, Tsc22d4, Tubb4a, Ubb-ps, Vat1, Vdr, Vgf, Vps37c, Wbp1, Wbp2, Wdtc1, Xrcc3, Zfp385a, Zfp420, Zfp580, Zmiz2

Down-regulated or lower (250):
A1cf, Abl2, Acly, Acsl1, Adipor2, Ago2, Agpat5, Ahnak, Alg8, Ap1s3, Apbb2, Ark2n, Arrdc4, Atg9b, Atl3, Atp13a3, Atp5f1c, Atp8b1, AU041133, Aup1, Bean1, Bpnt2, Capza1, Capza1b, Cav1,
Cav2, Cbl, Ccnc, Ccnd1, Cdk2ap1, Chst15, Cltc, Cmtm7, Col12a1, Cox5a, Cpeb3, Crim1, Crk, Cyp51, Ddx3y, Dhcr7, Dicer1, Dnajc2, Dock5, Dse, Dusp5, Ei24, Eif4h, Eloa, Elovl1,
Elovl6, Emc4, Emp1, Eps15, Errfi1, Faf2, Fam98a, Fras1, Galnt5, Galnt7, Glrx3, Gm11383, Gm11581, Gm11652, Gm12241, Gm14712, Gm15159, Gm15335, Gm15801, Gm17100, Gm18699, Gm19028, Gm2178, Gm27018, Gm27023,
Gm28344, Gm37784, Gm5270, Gm5388, Gm5778, Gm6197, Gm7984, Gm8019, Gm8048, Gm8112, Gm8250, Gm8783, Gm9372, Gm9687, Gprc5a, Grb2, Gtf2h3, H13, H2aj, H2bc21, Hapstr1, Hmgcr, Hsd17b12, Hycc2, Idi1-ps5,
Ift20, Insig1, Rif1, Ints10, Iscu, Elk3, Kdelr2, Kdm6a, Kpna1, Krt81, Lama4, Lamc1, Laptm4b, Lasp1, Ldhb, Ldlr, Lpin1, Lrrc59, Lypla1, Macc1, Macf1, Mal2, Map2k1, Map2k4, Mapk1,
Mcfd2, Mdm2, Med13l, Met, Mgll, Micos10, Mims1, Mpc1-ps, Mrip-ps, Myo6, Naa25, Ndel1, Nf1, Nfib, Nipa2, Nol7, Npc1, Nrg1, Nsdhl, Nt5e, Ocln, Ogt, Osbpl3, Ost4, Palld,
Pank3, Paqr5, Pcyt2, Pdcd5-ps, Pdp2, Pea15a, Pfkfb2, Pgp, Pgrmc1, Pmpca, Polr1e, Ppa1, Ppard, Ppfibp1, Pptc7, Prkag2, Psmb7, Psme3, Ptdss1, Ptpn11, Ptpn14, Rab18, Rab31, Rap2b, Rasgrp3,
Rbm18, Rdh10, Reep5, Ric1, Rmnd5a, Rnd3, Rnf225, RP23-157N11.6, Rpl15, Rpl36a-ps2, Rps23-ps1, Rttn, Sacm1l, Samd4, Samd8, Sar1a, Sav1, Scd3, Schip1, Serinc1, Sh3rf2, Siah2, Sidt2, Slc19a2, Slc1a3,
Slc25a3, Slc25a32, Slc25a33, Slc25a37, Slc35f3, Slc5a3, Slc7a1, Slc7a6, Slco3a1, Smad2, Smg1, Snap23, Soat1, Acat2, Sqle, Stk39, Susd3, Sytl3, Timm17a, Tjp1, Tmbim1, Tmem135, Tmem158, Tmem245, Tnpo1,
Traf3, Trim23, Trip12, Tspan14, Tsr1, Ube2k, Ube2n-ps1, Uck2, Unc13a, Usp3, Usp31, Usp32, Wdr36, Wdr77, Ybx3, Yes1, Yod1, Yrdc, Zbed6, Zbtb20, Zbtb5, Zc3hav1, Zfp106, Zfp804a, Zic5

Study: GSE123958
